Gene set: BRD-K41925105_-666_A375_6.0_h_10.0_um
Species: Homo sapiens
Database: Harmonizome dataset LINCS L1000 CMAP Signatures of Differentially Expressed Genes for Small Molecules
Set type: small molecule perturbation
Association: gene-small molecule associations by differential expression of gene following small molecule perturbation
Measurement: gene expression by L1000 assay

Increased expression (109):
- TIMM17B (translocase of inner mitochondrial membrane 17B)
- ALDH1A1 (aldehyde dehydrogenase 1 family member A1)
- ETS1 (ETS proto-oncogene 1, transcription factor)
- EPRS1 (glutamyl-prolyl-tRNA synthetase 1)
- AARS1 (alanyl-tRNA synthetase 1)
- PPP1R15A (protein phosphatase 1 regulatory subunit 15A)
- DDIT3 (DNA damage inducible transcript 3)
- PRAME (PRAME nuclear receptor transcriptional regulator)
- XBP1 (X-box binding protein 1)
- H2BC12 (H2B clustered histone 12)
- CCNL1 (cyclin L1)
- KRT23 (keratin 23)
- DEPP1 (DEPP autophagy regulator 1)
- 1060P11.3
- KYNU (kynureninase)
- DUSP5 (dual specificity phosphatase 5)
- TRIB1 (tribbles pseudokinase 1)
- LDLR (low density lipoprotein receptor)
- MMP1 (matrix metallopeptidase 1)
- FHL2 (four and a half LIM domains 2)
- HS2ST1 (heparan sulfate 2-O-sulfotransferase 1)
- HSPA1A (heat shock protein family A (Hsp70) member 1A)
- PAPSS2 (3'-phosphoadenosine 5'-phosphosulfate synthase 2)
- HMOX1 (heme oxygenase 1)
- RND3 (Rho family GTPase 3)
- CDKN1A (cyclin dependent kinase inhibitor 1A)
- HERPUD1 (homocysteine inducible ER protein with ubiquitin like domain 1)
- NT5E (5'-nucleotidase ecto)
- RGS2 (regulator of G protein signaling 2)
- DUSP1 (dual specificity phosphatase 1)
- H2BC8 (H2B clustered histone 8)
- H1-2 (H1.2 linker histone, cluster member)
- MYC (MYC proto-oncogene, bHLH transcription factor)
- HSPB1 (heat shock protein family B (small) member 1)
- MFAP3L (microfibril associated protein 3 like)
- ADM (adrenomedullin)
- ZFP36 (ZFP36 zinc finger CCCH-type)
- HNRNPH1 (heterogeneous nuclear ribonucleoprotein H1)
- CXCL2 (C-X-C motif chemokine ligand 2)
- IER5 (immediate early response 5)
- DNAJB1 (DnaJ heat shock protein family (Hsp40) member B1)
- GARS1 (glycyl-tRNA synthetase 1)
- DUSP6 (dual specificity phosphatase 6)
- GADD45A (growth arrest and DNA damage inducible alpha)
- CHIC2 (cysteine rich hydrophobic domain 2)
- PDLIM5 (PDZ and LIM domain 5)
- MAFF (MAF bZIP transcription factor F)
- JUN (Jun proto-oncogene, AP-1 transcription factor subunit)
- HSPA6 (heat shock protein family A (Hsp70) member 6)
- UPP1 (uridine phosphorylase 1)
- NPIPB3 (nuclear pore complex interacting protein family member B3)
- HMGCS1 (3-hydroxy-3-methylglutaryl-CoA synthase 1)
- GABRP (gamma-aminobutyric acid type A receptor subunit pi)
- EIF1 (eukaryotic translation initiation factor 1)
- BTG1 (BTG anti-proliferation factor 1)
- NUPR1 (nuclear protein 1, transcriptional regulator)
- IER2 (immediate early response 2)
- NFKBIA (NFKB inhibitor alpha)
- KLF5 (KLF transcription factor 5)
- SELENOW (selenoprotein W)
- ALDH1A2 (aldehyde dehydrogenase 1 family member A2)
- HSPH1 (heat shock protein family H (Hsp110) member 1)
- ASNS (asparagine synthetase (glutamine-hydrolyzing))
- TMPRSS3 (transmembrane serine protease 3)
- IFRD1 (interferon related developmental regulator 1)
- SGK1 (serum/glucocorticoid regulated kinase 1)
- MSX1 (msh homeobox 1)
- PMAIP1 (phorbol-12-myristate-13-acetate-induced protein 1)
- FOSB (FosB proto-oncogene, AP-1 transcription factor subunit)
- ASRGL1 (asparaginase and isoaspartyl peptidase 1)
- MT1E (metallothionein 1E)
- SDC1 (syndecan 1)
- KLF6 (KLF transcription factor 6)
- RHOB (ras homolog family member B)
- GOLGA4 (golgin A4)
- MAGEA3 (MAGE family member A3)
- ATF4 (activating transcription factor 4)
- DDX42 (DEAD-box helicase 42)
- CXCL3 (C-X-C motif chemokine ligand 3)
- PLK2 (polo like kinase 2)
- PELI1 (pellino E3 ubiquitin protein ligase 1)
- NFIL3 (nuclear factor, interleukin 3 regulated)
- DDIT4 (DNA damage inducible transcript 4)
- JUNB (JunB proto-oncogene, AP-1 transcription factor subunit)
- CXCL8 (C-X-C motif chemokine ligand 8)
- EIF5A (eukaryotic translation initiation factor 5A)
- GDF15 (growth differentiation factor 15)
- DNAJB2 (DnaJ heat shock protein family (Hsp40) member B2)
- PROM1 (prominin 1)
- CARS1 (cysteinyl-tRNA synthetase 1)
- FAM13A (family with sequence similarity 13 member A)
- GADD45B (growth arrest and DNA damage inducible beta)
- ARHGEF2 (Rho/Rac guanine nucleotide exchange factor 2)
- H2BC12L (H2B clustered histone 12 like)
- EZR (ezrin)
- JUND (JunD proto-oncogene, AP-1 transcription factor subunit)
- SERPINB2 (serpin family B member 2)
- SAT1 (spermidine/spermine N1-acetyltransferase 1)
- FOS (Fos proto-oncogene, AP-1 transcription factor subunit)
- EFNA1 (ephrin A1)
- CEBPB (CCAAT enhancer binding protein beta)
- MT1F (metallothionein 1F)
- DNAJB9 (DnaJ heat shock protein family (Hsp40) member B9)
- H2BC5 (H2B clustered histone 5)
- MMP7 (matrix metallopeptidase 7)
- RNMT (RNA guanine-7 methyltransferase)
- TRIB3 (tribbles pseudokinase 3)
- ATF3 (activating transcription factor 3)
- IGFBP2 (insulin like growth factor binding protein 2)

Decreased expression (58):
ADH1B ADIRF ARL6IP5 ASCL1 ATOX1 BASP1 BST2 CALM1 CCL5 CCNB1 CCND1 CCNG1 CCR7 CD36 CD48 CXCL13 DCLK1 DEGS1 DPYSL3 FABP4 FIS1 G3BP1 GREM1 GZMK HACD1
HOPX IGHM ITGB2 KCNMA1 LAPTM4B LGALS3BP LPL LRRN3 MXRA7 NEFH NELL2 NPR3 PRDX2 PTGDS PTGES PTN RASA4 RHOBTB3 RUNX3 SCARB2 SCNN1A SERPINI1 SIDT2 SORL1 SVIL
SYNM TARP TBC1D16 TMEM47 TNS1 UCHL1 WSB2 YWHAB
